Gene set: Anti-Nk1 Depleting Antibodies Isotype GSE142875 1
Species: Mus musculus
Database: Enrichr library RNAseq Automatic GEO Signatures Mouse
Study: GSE142875
Set type: genes differentially expressed between conditions of a GEO RNA-seq study

Up-regulated or higher (250):
F13a1, Ccpg1, Klra4, Cpne3, Gapvd1, Rps8-ps1, Hjurp, Cd164, Slc22a5, Eif2s3x, Tuba8, Ppp6r3, Ttk, Itgam, Rab8b, Nsun3, Nkg7, Nampt, Prss34, Trpm7, Dctn4, Hmgb1-ps2, Dpt, Cenpu, Ighv5-4,
Pdpk1, Atmin, Igkv8-30, Bltp3a, Xrn2, Arhgap11a, Crot, Ccdc170, Evi2b, Papss2, Ppp4r3a, Gzmb, Bicd2, Simc1, Capza1, Snx4, Zfp69, Copg2, Ighv7-3, Tom1l1, Il1a, Sos1, Zfp52, Cdca2, Chp1,
Gtse1, Myo1b, Avl9, Extl2, Srgap2, Lrguk, Jak2, Melk, Ska3, Cdkl4, Mbnl1, Treml6, Cdc25a, Racgap1, Thumpd1, Gm21370, Slpi, I830077J02Rik, Pygl, Ogfod1, Gmip, Nfkbiz, Fnbp4, Ipcef1, Lysmd3,
Zfp658, Arhgap19, Slc25a36, Polr2b, Ap3b1, Fam107b, Atad2, Cytl1, Rnf141, Zfp189, Abce1, Slc71a2, P2ry12, Arnt, Gtpbp10, Atp8b4, Ankrd42, Ighv1-77, Mier1, Zfp719, Topors, Qki, Etv3, Rap2c, Rbm12b2,
Lilrb4b, Kpna2, Mxi1, Mpo, Ccr2, Gem, Oxr1, Mtfr2, Naip2, Ddx52, Zfp433, Ripor2, Atp8a1, Lin54, Dek, Gm8159, Vps35, Zfp449, Osbpl9, Klrb1f, Plk1, Ddx3x, Sell, Gpcpd1, Prc1,
Cbll1, Myh9, Nudt4, Sgk3, Troap, Pknox1, Herc4, Shoc2, Prkci, Sp3, Zfp984, Arhgef39, Ccnb1, C3, Igkv6-32, Tmem154, Gbp3, Stk17b, Dnmt1, Glce, Fbxl5, Lpar6, Prtn3, Slc35e1, Cd44,
Ipo9, Ssrp1, Cep104, Pstpip2, Ampd3, Fam199x, Stat4, Mios, Fn1, GM14548, Nucb2, Kif23, Acsl4, Rnasel, Hyls1, Igkv2-109, Tube1, Zfp781b, Plxnc1, Xk, Ivns1abp, Appl1, Spty2d1, Nckap1l, Vezf1,
Arhgef6, Usp37, Gm21103, Bdkrb1, Lbr, Pak2, Hbp1, Ppp4r3b, Zfp850, Ptprc, Mapk14, Zmpste24, Gm3248, Prpf8, Lilra6, Cwc27, Tnfaip3, Arhgap45, Klrb1c, Adnp2, Elmo1, Ahcyl1, BC055324, Igkv9-124, Xdh,
Polr3b, Dcun1d1, Cybb, Cip2a, Mcm7, Trp53inp1, Bivm, Prkaa1, Hif1a, Aff1, Cyfip1, Plcb2, BC021891, Celf1, Naa30, Gpd2, Nup153, Pxylp1, Egr2, Vcl, Gdi1, Ncapg, Dgkh, Csgalnact2, Afap1l1,
Clec7a, Pms2, Ctsg, Tlr2, Ctnnd1, Elmod2, St8sia4, Tbc1d1, Prom1, Arcn1, Ptbp3, Tgfa, A130010J15Rik, Clcn5, Pnpla8, Ear6, Pirb, Dhx30, Ccdc47, Pdp1, Tnfsf18, Adamts16, Dhrs9, Mgat5, Sp100

Down-regulated or lower (250):
2610318N02Rik, 4930444P10Rik, Abcg4, AC152063.15, Acaca, Adam33, Aldh8a1, Amer1, Apod, Apoe, Aqp7, Arhgef28, Ark2c, Armcx4, Armh4, Arpp21, Atp1a2, Atp2b4, B3gat1, B430203G13Rik, Bcas1, Bco1, Bgn, C1qc, Ca5b,
Ca8, Cabp5, Cacna1e, Cacna1f, Cacna2d2, Cacng4, Cbln1, Cd209d, Cd209f, Cd209g, Cd72, Cd74, Cdc42bpa, Cdk15, Cenpc1, Chd5, Chga, Chgb, Chl1, Clcn7, Clrn1, Cnga1, Cnga2, Col13a1, Cpe,
Crb1-ps, Cspg5, Cttnbp2, Ddit4, Diaph3, Dipk1c, Dkk2, Dlgap1, Dlx6, Dmd, Dmtf1l, Dock10, Dock6, Dok5, Echdc2, Elavl3, Eno2, Epha5, Faah, Fam124a, Fcna, Fgf9, Foxp2, Frem2, Fxyd6,
Gabra2, Gabra6, Gabrd, Gcm1, Ggt7, Gjb2, GM10038, GM10172, Gm10563, Gm14741, Gm14914, Gm15071, Gm15185, Gm15425, Gm15807, Gm17333, Gm19203, Gm29072, Gm29216, Gm29288, Gm3755, Gm45140, Gm4962, Gm527, Gm5466,
Gm7278, Gm8502, Gm9403, Gpc6, Gpr37, Gria1, Grin2b, H2-Aa, H2-Ab1, H2-DMb1, H2-Eb1, H4c16, Hapln4, Hes7, Hipk4, Huwe1, Hyal3, Ica1l, Igkv1-117, Igkv12-44, Igkv4-55, Igsf11, Igsf21, Insrr, Invs,
Irs1, Itgb6, Itm2a, Kcna2, Kif1a, Klk6, Lmo7, Lonrf2, Lrrc17, Lrrc7, Lrrtm1, Ltk, Luc7l3, Ly6d, Map7d2, Map9, Mapt, Mdga2, Megf11, Mgl2, Mlip, Mmp16, Mog, Ms4a7, Mylk4,
Myt1l, Mzf1, Ndn, Ndst3, Nefm, Nol3, Npr2, Nrxn1, Ntm, Ntrk3, Or2h1b, Or52a24, Ovgp1, P4ha2, Pax6, Pcdh11x, Pcdh17, Pcdhb20, Pcdhb6, Pcsk1n, Pf4, Phactr1, Phex, Pirt, Pld5,
Plekha6, Plekhb1, Plp1, Plppr1, Pls1, Plxna2, Pou1f1, Pou3f3, Ppp2r2b, Ppp2r3a, Mbp, Prkag3, Prr15l, Prrt3, Ptn, Ptprd, Pygo1, Rab30, Rab3c, Ralyl, Rasgrf1, Reep1, Rgs17, Rgs5, Rhox8,
Rilpl2, RP23-154H18.2, RP23-221P20.2, Rph3a, Rtn2, Runx2, Scg5, Septin3, Sgcg, Sh3gl3, Shank1, Shisa3, Siglecl2, Slc17a7, Slc24a2, Slc2a13, Slc60a2c, Slc7a13, Smpd3, Snhg11, Sptbn2, Sspo, Stmn2, Stmn3, Stxbp6,
Sv2c, Syp, Syt9, Tac2, Tdo2, Tenm1, Tfap2a, Tmem130, Tmem59l, Tmem63c, Tnnc1, Trim5, Trim9, Tsc22d3, Ttbk1, Ube2u, Uggt2, Unc5a, Usp17la, Uty, Vgf, Vmn1r-ps135, Vtn, Zim1, Zmat3
